# CCDC34

Organism: Homo sapiens
Source: Harmonizome dataset CM4AI KOLF21J CRISPRi Gene Perturbation Atlas
Set type: gene perturbation
Association: gene-gene perturbation associations by differential expression of gene A following perturbation of gene B
Measurement: gene expression by RNA-seq

coiled-coil domain containing 34.  (NCBI Entrez Gene Database, 91057)

Increased expression (231):
ASB9 CD1D SHE HEATR9 ARSI CACNA2D4 DCAF4L1 RGPD1 PEAR1 OR51M1 CATSPER3 HSPA1L ACTG2 MRGPRE ABCC9 UPK1A CLRN1 FAM86B2 FAM163A F11 HOPX CSAG1 RIMBP2 CASP4 HYAL4
NCF1 CHRNG AKR7L ACY3 CTRC ZNF575 PRICKLE4 USP26 TNFRSF6B RGPD6 SIRPB2 CPLX3 TMC2 ETV2 AIPL1 GSTT2 ITIH6 SLC22A7 HES2 GPAT2 SLC39A12 HBZ RSPO3 ADAD2 FHL5
CXCL2 NOTUM OR13C4 CRH ACVRL1 SPDYE11 LHX6 THSD8 APOBEC3H IFIT1B CYLC2 DOK7 DOK2 CIROZ SPATA22 OR7D2 PARVG SLC2A5 GBP6 ADAMTSL4-AS2 RPS21-DT SMIM31 CPHXL STPG3 DYNLT4
CFAP119 CCN5 DEFB108B UGT2A1 PLEK2 TAS1R1 CHRD DTHD1 PCDHA2 CD300E SLC22A10 ACR MYH7 P2RY6 CD274 ANXA13 STYK1 PGA5 BARX2 S100B FAM186A C1QL2 MIA MYH13 GDF10
TLR6 INHBC LMOD2 SULT1E1 C18orf63 PRTN3 GFI1B FNDC1 GP1BB APOH FBXO39 MAB21L1 LHX2 SERPIND1 PDCD1 PSG8 SUN5 CCNI2 CERKL EFCAB3 PRM1 IL36R PRR9 VWA3B ISL1
ANKRD20A1 CLEC4E APOC4 EGR3 IGF2 KLK7 TREH TBX1 C16orf78 UTS2B PTPN22 ADGRF5 POTEF MMP12 EOMES SLC36A2 MROH2A TEX35 LRRC24 ITGAD OR52N4 PADI6 GLT1D1 TAS2R46 CFP
TRAF3IP3 ANGPTL6 PCDHAC2 SPDEF RNASE7 ANXA2R NPAS4 DBH MMP3 ANKRD30B FGF16 KCNA2 ANXA8 AQP1 PTCH2 RIPK4 SQLE CD163L1 NME3 BLOC1S1 MPRIP SMIM38 SAP25 PGGHG CYSRT1
ARHGEF26 SDCBP2 H2BC7 KLF11 AP1S1 TMEM182 MMP24OS THSD7A ZNF534 FUS ILK SPRYD4 ATP5PF PSMA2 FGFR2 CALR3 C4orf51 PHETA2 NLRP1 NPB CASS4 OXA1L DDX23 EML3 DHX9
CERS5 CDH13 ICOSLG RUFY1 LGMN POC1A C12orf56 KCNAB1 COX6A2 SAR1B PSMG1 WFDC8 CLMB TGM6 TDRD6 RAB8A N4BP2 GUCY1A2 JTB NIBAN2 DDT HINFP ZWILCH ATP4A SMC6
EIF4A3 UCHL5 MTMR12 FAM162A TSPAN4 BCL3

Decreased expression (119):
- KCTD21 (potassium channel tetramerization domain containing 21)
- ELL3 (elongation factor for RNA polymerase II 3)
- PCDHGA7 (protocadherin gamma subfamily A, 7)
- HHAT (hedgehog acyltransferase)
- RASSF9 (Ras association domain family member 9)
- DDIT4L (DNA damage inducible transcript 4 like)
- LMNTD2 (lamin tail domain containing 2)
- PRRT1 (proline rich transmembrane protein 1)
- ISM2 (isthmin 2)
- ALDH1A1 (aldehyde dehydrogenase 1 family member A1)
- ASCL5 (achaete-scute family bHLH transcription factor 5)
- PROC (protein C, inactivator of coagulation factors Va and VIIIa)
- TMPRSS5 (transmembrane serine protease 5)
- PRSS51 (serine protease 51)
- ANO3 (anoctamin 3)
- STAB1 (stabilin 1)
- RAMP3 (receptor activity modifying protein 3)
- ZNF804B (zinc finger protein 804B)
- H2BC10 (H2B clustered histone 10)
- PTGER1 (prostaglandin E receptor 1)
- ATP8B4 (ATPase phospholipid transporting 8B4 (putative))
- CCDC34 (coiled-coil domain containing 34)
- PXDC1 (PX domain containing 1)
- RASSF10 (Ras association domain family member 10)
- CPLX1 (complexin 1)
- ASGR2 (asialoglycoprotein receptor 2)
- CSAG3 (CSAG family member 3)
- TUBA4B (tubulin alpha 4b)
- UBE2L5 (ubiquitin conjugating enzyme E2 L5)
- SLC2A2 (solute carrier family 2 member 2)
- LAIR1 (leukocyte associated immunoglobulin like receptor 1)
- FOXN4 (forkhead box N4)
- RGS4 (regulator of G protein signaling 4)
- GAPDHS (glyceraldehyde-3-phosphate dehydrogenase, spermatogenic)
- INSM1 (INSM transcriptional repressor 1)
- LYPD5 (LY6/PLAUR domain containing 5)
- C22orf42 (chromosome 22 open reading frame 42)
- ANXA3 (annexin A3)
- PPIL2 (peptidylprolyl isomerase like 2)
- MYO15B (myosin XVB)
- POU2AF3 (POU class 2 homeobox associating factor 3)
- PTGES3L (prostaglandin E synthase 3 like)
- STK35 (serine/threonine kinase 35)
- EIF5A2 (eukaryotic translation initiation factor 5A2)
- BRAT1 (BRCA1 associated ATM activator 1)
- NR2C2AP (nuclear receptor 2C2 associated protein)
- RHOBTB1 (Rho related BTB domain containing 1)
- OSBPL11 (oxysterol binding protein like 11)
- NR6A1 (nuclear receptor subfamily 6 group A member 1)
- NOMO2 (NODAL modulator 2)
- PURG (purine rich element binding protein G)
- BTN3A3 (butyrophilin subfamily 3 member A3)
- EXTL2 (exostosin like glycosyltransferase 2)
- CENPVL3 (centromere protein V like 3)
- NUP37 (nucleoporin 37)
- IRAG1 (inositol 1,4,5-triphosphate receptor associated 1)
- IL17RB (interleukin 17 receptor B)
- SLC12A7 (solute carrier family 12 member 7)
- PDK3 (pyruvate dehydrogenase kinase 3)
- CDHR2 (cadherin related family member 2)
- JSRP1 (junctional sarcoplasmic reticulum protein 1)
- SUSD2 (sushi domain containing 2)
- CATSPERT (catsper channel auxiliary subunit tau)
- LRRTM2 (leucine rich repeat transmembrane neuronal 2)
- BNC1 (basonuclin zinc finger protein 1)
- CCDC183 (coiled-coil domain containing 183)
- RGN (regucalcin)
- SBK2 (SH3 domain binding kinase family member 2)
- TMPRSS11D (transmembrane serine protease 11D)
- GAB3 (GRB2 associated binding protein 3)
- MPPED1 (metallophosphoesterase domain containing 1)
- SCN7A (sodium voltage-gated channel alpha subunit 7)
- CFAP58 (cilia and flagella associated protein 58)
- GABRR3 (gamma-aminobutyric acid type A receptor subunit rho3)
- HS6ST1 (heparan sulfate 6-O-sulfotransferase 1)
- ATP6V1H (ATPase H+ transporting V1 subunit H)
- CHD5 (chromodomain helicase DNA binding protein 5)
- ATP1A4 (ATPase Na+/K+ transporting subunit alpha 4)
- FARSB (phenylalanyl-tRNA synthetase subunit beta)
- MRRF (mitochondrial ribosome recycling factor)
- PCM1 (pericentriolar material 1)
- ZMYND8 (zinc finger MYND-type containing 8)
- AIMP1 (aminoacyl tRNA synthetase complex interacting multifunctional protein 1)
- ARNT2 (aryl hydrocarbon receptor nuclear translocator 2)
- UBE2K (ubiquitin conjugating enzyme E2 K)
- ZNF664 (zinc finger protein 664)
- FAABTP (fatty acid amide binding transmembrane protein)
- SLF1 (SMC5/6 complex localization factor 1)
- LCTL (lactase like)
- S100A4 (S100 calcium binding protein A4)
- ABI1 (abl interactor 1)
- MAGT1 (magnesium transporter 1)
- GFPT1 (glutamine--fructose-6-phosphate transaminase 1)
- ATP6V1G1 (ATPase H+ transporting V1 subunit G1)
- ATE1 (arginyltransferase 1)
- DPYSL5 (dihydropyrimidinase like 5)
- LRP12 (LDL receptor related protein 12)
- SEC24B (SEC24 homolog B, COPII component)
- ZNF572 (zinc finger protein 572)
- ACTR2 (actin related protein 2)
- OSMR (oncostatin M receptor)
- GLDC (glycine decarboxylase)
- METTL2A (methyltransferase 2A, tRNA N3-cytidine)
- MYEF2 (myelin expression factor 2)
- NSRP1 (nuclear speckle splicing regulatory protein 1)
- SPAST (spastin)
- TRPM3 (transient receptor potential cation channel subfamily M member 3)
- CPD (carboxypeptidase D)
- SKAP2 (src kinase associated phosphoprotein 2)
- DDX52 (DExD-box helicase 52)
- TRNAU1AP (tRNA selenocysteine 1 associated protein 1)
- MBTD1 (mbt domain containing 1)
- SLC29A1 (solute carrier family 29 member 1 (Augustine blood group))
- CTXN1 (cortexin 1)
- MORN3 (MORN repeat containing 3)
- BAALC (BAALC binder of MAP3K1 and KLF4)
- MARS2 (methionyl-tRNA synthetase 2, mitochondrial)
- KLHL18 (kelch like family member 18)
- AKAP1 (A-kinase anchoring protein 1)
